Set: stomach cancer DOID-10534 human GSE49515 sample 553
Species: Homo sapiens
Database: Enrichr library Disease Perturbations from GEO
Study: GSE49515
Set type: genes differentially expressed in disease samples or models against controls
Resource: http://www.ncbi.nlm.nih.gov/geo/

Up-regulated or higher (247):
P2RY14, CAV3, MIR101-1, EOMES, ZBTB25, CST7, NAP1L5, LYRM9, RPS4Y1, LOC100507307, THEMIS, CXorf65, KIR3DS1, SPON2, KLRF1, CFHR1, C10orf95-AS1, NEDD1, ERV3-2, KLRC4, TRAJ17, KLRK1, TCL1A, LINC00494, DMXL1,
ARHGEF10, USP18, LRATD2, CDON, TTC39B, LOC286087, SLAIN1, LOC100505656, MTERF2, ZNF512, NOG, KLRG1, EIF1AY, KIR3DL1, LOC100128909, RGL4, FLJ38379, LOXL1-AS1, SYTL2, RBL2, RPH3A, LOC100507397, HSD17B7P2, PARP15, TBX21,
MGAT4A, FAR2P2, SIGLEC17P, LOC100507486, FAM171A1, AHSA2P, CEP126, DRC2, YPEL1, LOC100510495, GZMB, LOC101927204, JAKMIP1, VSTM1, PRKXP1, GCOM1, TAF5LP1, BDKRB1, SBK1, ADAM1A, PLGLB1, USP9Y, LOC100270804, NTN4, YEATS4,
TRBV24-1, SCOC, DYRK2, OPTN, SERPING1, LOC100127972, KIR2DL1, KIR2DS2, LRRC69, SERPINA7, SLC35G2, LOC643733, CLIC3, CD3D, ERRFI1, NAP1L2, GZMH, THSD1P1, LOC100507773, LINC00400, CXCL12, ZNF204P, SLC9A6, GALNT12, UTS2,
IFI44, FAM169A, ZNHIT6, SAMD3, AATF, MCOLN2, APOBEC3C, ITGB2, FBLN5, ZNF32, TRAV8-3, RETREG1, NDC80, PSMA8, LINC00115, ZNF30, GBP5, HCG27, TTTY15, TMEM14A, DPY19L2P2, PTPRM, ZNF141, ACYP1, SNHG22,
LINC01963, SLC35E2A, TSPYL5, CFH, DEFA6, HTR2B, TSTD1, TMEM267, EVA1C, TRBC2, EVI2A, ENPP5, IFIT1, FGFBP2, ZNF831, KIF21B, MGC24103, CFAP44, PIK3C2B, ZNF782, CHN1, GOLGA6L5P, B3GAT1, DUSP2, EDNRB,
LOC200772, CENPK, CHSY3, PRSS23, TXLNGY, OAS3, ANKRD39, TRAPPC2, KIR3DL2, KIR2DL5A, TRBV7-3, LOC100507153, ZAP70, CD226, KIR3DL3, CDH18, LOC100289090, IKZF3, RAP2B, MORC4, KCNA3, LOC100507492, ELP4, KIR2DS4, LINC00865,
LOC727820, UBD, LOC100132741, PTGDS, ABCB1, IFIT3, CLEC4F, SERPINF1, SLC14A1, CENPS, PLGLB2, REM2, DDX60, LOC153682, SLFN5, EPSTI1, EIF4E3, LILRA4, PLEKHA1, IFNG, APOBEC3G, PRORSD1P, ZNF792, PIK3R1, LOC338620,
NKG7, PRF1, CMC1, IGFBP3, POFUT4, EIF3C, TIGIT, SCML4, SH2D1A, EID3, SNRK, HLA-DRB3, CMPK2, ABTB3, MASTL, CIRSR, DDX3Y, FCER1A, LXN, CD83, LINC00537, SERPINA5, KRT72, GZMA, LBH,
ZNF134, NCKAP1L, IFI44L, USH2A, GBP4, ITPRIPL1, LGR6, PRPH2, LOC100509911, PIK3IP1-DT, GOLGA8B, LOC100506922, ZNF738, PTPN4, ANXA3, SIGLEC1, KLRB1, STYK1, CEP78, FAM24B, SH2D1B, IFITM1

Down-regulated or lower (353):
AANAT, AARS1, ABCB9, ABCG2, ADM, AKAP19, AMH, AMT, ANKRD1, ANKRD36BP2, ANKRD7, APOBEC1, APOBEC3A, APOM, ARHGAP24, ARHGAP42, ARL15, ASGR2, ASS1, BCKDK, BCL6, BRD7, BST2, C19orf33, C5AR1,
C8B, C8ORF60, CABP5, CATIP-AS1, CAV1, CAV2, CCL7, CCR10, CCRL2, CD14, CD163, CD300LB, CD34, CD93, CDC20, CDC45, CDR1, CETN2, CGREF1, CGRRF1, CHAD, CHAF1B, CHST15, CISH, CLCNKA,
CLIC4, CLMN, CLPS, CMTM2, CMTM5, COL6A3, COXFA4L3, CPNE2, CPNE5, CR1L, CRABP1, CREB5, CTNND2, CTSD, CXCL8, CYP1B1, CYSTM1, DCLRE1B, DDIAS, DENND1A, DERL3, DGAT2, DMXL2, DRD5, DSG1,
DTL, EGR1, ELL2, ENDOD1, ENKUR, EPHX2, EREG, F13A1, F13B, F3, FAM131B, FAM20A, FAM3B, FAM89A, FAR2, FBLN2, FCAR, FCGR1BP, FCGR1CP, FCRL5, FFAR2, FKBP2, FLVCR2, FNDC3B, FOSB,
FPR2, G0S2, G6PD, GAA, GAGE12E, GANAB, GAS6, GFPT2, GGH, GJA8, GM2A, GNG5, GNG8, GNMT, GOLGA6A, GPAT2, GPR15, GPR162, GPR34, GPRC5D, GRINA, GSTT1, GTSF1, H2AC17, H2AC19,
H2AC6, H2AC7, H2AC8, H2BC13, H2BC21, H2BC3, H2BC4, H2BC8, H4C12, HAVCR2, HINFP, HLCS, HLX, HOXA4, HPR, HSPA13, HTN3, HTRA1, IER3, IFI27L1, IGF1, IGHD, IGHV2-70, IGHV3-23, IGHV4-59,
IGKV1OR2-108, IGKV3-20, IGKV3D-15, IGL, IGLC7, IGLJ3, IGLV1-40, IGLV2-11, IGLV3-19, IGLV4-60, IL10RB-DT, IRAG1, IRX3, ISLR, ITGA10, ITM2C, JUN, KCNA4, KCNJ15, KDELR1, KLK10, KRT6A, KRT83, LAMP3, LCN2,
LGALS4, LHFPL2, LINC00622, LINC00853, LINC00963, LINC01088, LINC01094, LOC100134822, LOC100233156, LOC100287927, LOC100288617, LOC100293211, LOC100506828, LOC100506979, LOC100507025, LOC100508342, LOC389831, LOC643072, LOC645984, LOC652493, LRG1, LTF, LY6G6F, LZTS3, MAFB,
MANF, MAT1A, MCEMP1, MCUR1, MEST, MFSD2B, MIA, MICA, MICU1, MKRN3, MS4A14, MS4A4A, MSC, MT-ND6, MTARC1, MXD1, MYBL2, MYDGF, MYF6, MZB1, NAIP, NAMPT, NAP1L3, NDEL1, NETO2,
NIBAN2, NICOL1, NKRF, NLRP12, NLRP7, NMBR, NUAK1, OR52K3P, OVOS2P, P2RY13, PAGE1, PANX1, PAQR6, PBK, PCDH8, PFKFB3, PGRMC1, PHACTR1, PIERCE2, PIM3, PKHD1L1, PLA2G4A, PLAUR, PLD3, PLIN3,
POLR1G, POMZP3, PPCDC, PPIF, PPP1R15A, PPP1R2C, PRCC, PRDX4, PRKY, PTAFR, PTGFRN, PTGS1, PUDP, PYGL, RAB13, RAB20, RASGEF1B, RAX, RBP7, RBPMS2, RELN, RETN, RHOBTB1, RHOU, RNASE2,
ROGDI, S100A3, SAT2, SCG5, SCNN1B, SDC1, SDC4, SDF2L1, SEC24A, SEC61A1, SEMA4A, SERPINB2, SERPINB7, SGCE, SGK1, SH3BGRL2, SH3BP5L, SHCBP1, SIGLEC9, SIL1, SIRAL2, SLC11A1, SLC16A14, SLC22A16, SLC24A3,
SLC27A2, SLC2A14, SLC2A3, SLC38A5, SLC43A1, SLC68A1, SLC7A4, SLX4IP, SMCO4, SOCS3, SOX30, SPARC, SPATS2, SPCS3, SPHK1, SSX5, ST6GALNAC3, STEAP4, TCN2, TDRD9, TDRP, TEKT4P2, TENT5C, TIMP1, TLE3,
TMEM158, TMEM205, TMEM45A, TMEM63B, TMEM91, TMPRSS11D, TOM1, TP53I3, TPX2, TRAPPC3L, TRBV27, TREM1, TREML1, TREX2, TSIX, TXNDC5, VEGFC, VENTX, VILL, VPS9D1, XIST, XK, XPC, YWHAH-AS1, ZCWPW2,
ZIC3, ZNF157, ZNF222
